PNU-0251126-3689
Homo sapiens, Harmonizome dataset CMAP Signatures of Differentially Expressed Genes for Small Molecules

Set type: small molecule perturbation
Association: gene-small molecule associations by differential expression of gene following small molecule perturbation
Measurement: gene expression by microarray

Increased expression (98):
ACAN ADGRB2 AFF1 AMELY BBLN BCL2L10 BLZF1 C5AR1 CACNG1 CD40 CD79A CHAT CNGB3 CNTNAP2 COL1A2 CRB1 CREBZF CRTC1 DCT DENND2D DNAAF1 DOCK9 DOK1 EDA EGR4
EPM2A FBXL15 FGL2 FOXN3 FZD1 GAB1 GABBR2 GGT1 GRIN1 GRK4 HCFC1 HPCAL4 HSD17B6 HSD3B1 IL1RN IRF4 ITGA7 KCNN1 KIR2DL3 KLF15 KLK3 L3MBTL1 LAIR2 LGALS9 LIMK2
LINC00312 LINC02249 LOC157562 MAPK8IP3 MEF2D MUC3B MYO7B NME5 NRCAM NUDT18 OCM2 OMD OVOL1 PDK4 PDPN PDZK1IP1 PGGHG PLA2G2A PLG PMFBP1 PML POLL PRB1 PSG4 PVRIG
RAD51B RDH5 RNF208 RRP12 S100A1 SIX3 SLC7A8 SOX30 SP110 SPHK2 SPRR1B SRD5A2 STARD8 SVIL TBC1D30 THRB TMPRSS15 TMPRSS5 TNFRSF1B TREM2 UCHL1 VIPR2 WDR55

Decreased expression (100):
TAF4B, DNAH7, CPED1, HNRNPA3P1, CCNB1, NPFFR1, WDR4, FPGT, PWAR5, GALK1, CDC20, DBF4B, C10orf88, ERO1B, ZNF76, WFDC2, POLR1HASP, ADGRE2, SUGCT, CHRM3, FGL1, ZBTB22, KIF20A, H4C3, CDCA8,
H2AJ, ZNF219, KCNS1, CENPE, PBLD, BCL2L2, ARL14, SLITRK5, COL16A1, SYNGR3, EHF, APH1B, ZNF10, SPC25, PDK1, PIMREG, DUSP2, TBKBP1, CHRNA10, ST3GAL5, DNM3, KIF4A, DSCAM, PITPNC1, CCNB2,
ALS2CL, POMT1, THBD, NKX3-2, HOXA2, PRR15L, EXOC5, APBB1, KIF14, PC, DIO3, ZW10, TSPAN8, MRNIP, GCNT2, HOXA4, HCG4, HDAC11, CLEC2B, DLK2, PGP, MAK, APOBEC2, POLR1F, DEPDC1,
RAB4B, RCOR3, LMO7, OSMR, AURKA, DLGAP5, LINC00260, RNF126P1, GNG11, HMMR, GRAMD4, RNF146, KIF23, INPPL1, CLEC4E, SNRPN, CYP1A1, SCD5, CCDC85C, PLK1, IFT70A, CLBA1, ZNF165, EGR2, DLL3
